Gene set: CA-16-ZL71_1uM
Species: Homo sapiens
Database: Harmonizome dataset NIBR DRUG-seq U2OS MoA Box Gene Expression Profiles
Description: Dose=1uM, Ceftriaxone, Antibiotic;Antibacterial;organic anion transporter inhibitor targeting SLC15A1, SLC22A6, SLC22A8, SLC22A11, pbp2b (Novartis, 5479530)
Link: https://pubchem.ncbi.nlm.nih.gov/compound/5479530
Set type: drug perturbation
Association: gene-drug perturbation associations by differential expression of gene following drug perturbation
Measurement: gene expression by RNA-seq

Increased expression (46):
- PPDPF (pancreatic progenitor cell differentiation and proliferation factor)
- COPZ1 (coat protein complex I subunit zeta 1)
- BUD31 (BUD31 spliceosome associated protein)
- PRAF2 (PRA1 domain family member 2)
- MBOAT7 (membrane bound acylglycerophosphatidylinositol O-acyltransferase MBOAT7)
- CTSD (cathepsin D)
- SSR4 (signal sequence receptor subunit 4)
- PPP2R1A (protein phosphatase 2 scaffold subunit Aalpha)
- SENP1 (SUMO specific peptidase 1)
- KRT17 (keratin 17)
- RPS2 (ribosomal protein S2)
- SEC61A1 (SEC61 translocon subunit alpha 1)
- RHOG (ras homolog family member G)
- TUBB (tubulin beta class I)
- GBP2 (guanylate binding protein 2)
- IMPDH2 (inosine monophosphate dehydrogenase 2)
- EIF6 (eukaryotic translation initiation factor 6)
- UBE2C (ubiquitin conjugating enzyme E2 C)
- HS1BP3 (HCLS1 binding protein 3)
- POLR2L (RNA polymerase II, I and III subunit L)
- PGP (phosphoglycolate phosphatase)
- ATOX1 (antioxidant 1 copper chaperone)
- TIMP1 (TIMP metallopeptidase inhibitor 1)
- SERPINH1 (serpin family H member 1)
- COX8A (cytochrome c oxidase subunit 8A)
- SLC38A10 (solute carrier family 38 member 10)
- RABAC1 (Rab acceptor 1)
- RPS15 (ribosomal protein S15)
- LAS1L (LAS1 like ribosome biogenesis factor)
- AP2S1 (adaptor related protein complex 2 subunit sigma 1)
- MYL12B (myosin light chain 12B)
- MFAP2 (microfibril associated protein 2)
- SNRPA (small nuclear ribonucleoprotein polypeptide A)
- RPL37A (ribosomal protein L37a)
- P3H1 (prolyl 3-hydroxylase 1)
- GPC1 (glypican 1)
- ARL14EPL (ARF like GTPase 14 effector protein like)
- GRIP2 (glutamate receptor interacting protein 2)
- PTOV1 (PTOV1 extended AT-hook containing adaptor protein)
- ECHS1 (enoyl-CoA hydratase, short chain 1)
- GPSM1 (G protein signaling modulator 1)
- RPL31 (ribosomal protein L31)
- MVP (major vault protein)
- EIF5AL1 (eukaryotic translation initiation factor 5A like 1)
- CCND3 (cyclin D3)
- ZMPSTE24 (zinc metallopeptidase STE24)

Decreased expression (216):
MTHFD1L, COPS7A, RBM39, COA4, GPN1, KCNC4, UBE2J1, SPCS1, CISD2, STAMBP, BZW1, RPS17, RPL4, NME1-NME2, UBE2E1, SLC25A28, FBXO31, RPL7A, RPL30, RPS8, TARDBP, COPS9, S100A10, ADNP2, SRP54,
RPN2, RPS23, RPL34, ATG3, CYTH3, PTS, PLK2, RBPJ, KRT10, ACTG1, STMN1, MKKS, FAM47E-STBD1, ATP5PO, CDC42, NLRP2B, TPST1, TUBA1B, RBCK1, NSG1, PHLDA1, PSMD14, MDP1, RPL35, RHOBTB3,
TOMM34, MED8, NCOA3, GBA2, TSPAN3, EIF4G2, CCT6A, SDC2, EIF1, JPT1, FAM20C, USP1, KIAA2013, HRNR, CHCHD2, ZXDB, NUDT19, HSD17B8, MYEOV, UQCRQ, ELAVL1, SOD1, RPL10A, EIF3I, ANAPC11,
EEF1D, NTAN1, RPL14, VIM, RPS27A, HNRNPM, VMA12, TUBB6, VAMP7, GLRX5, NIFK, ZFR, SIVA1, MRPL15, OCIAD1, RPL6, PPFIA1, LAMTOR5, EGFL8, ZKSCAN5, NIPSNAP3A, TRAFD1, NOL11, HNRNPD, NME6,
WSB1, CD99, SMYD3, DNAJC21, NDUFB6, NDUFB11, RPL12, LOC102724023, HP1BP3, DPH3, COA3, CNBD2, IKBIP, RSL24D1, DYNLL1, NFKB2, WTAP, NBEAL1, ESRRA, SEMA6B, RPL19, FKBP15, STRIP1, RPL37, PDHX,
REEP3, XAGE1A, VMA22, RABGGTB, RNASE3, CCT4, CHCHD4, UBE2L5, ATP1B1, TMEM41B, NCAPD3, NEIL2, TXNDC9, COX6C, CCNA2, IKBKB, CROT, GTF2B, SMYD2, BTN3A3, CSTF1, MN1, RPS26, AGO1, LAYN,
SNX22, PDCD5, ID1, SPPL2A, ADO, TMEM138, TSLIG3C, SRFBP1, CEP250, UBE2E3, SF1, EXOSC5, BLOC1S4, MOB3B, FAHD2B, LDHB, RAB34, PDE7A, STAU2, CLPTM1L, MTCH1, MTFMT, VPS35, GPR39, RPL32,
PHIP, SERPINE2, RHEB, COTL1, COA6, LSM1, NCOR1, RILPL2, SRSF1, PSMG3, RGS10, SRXN1, TIMM22, COMMD1, PSMB5, COPRS, ZNHIT3, HMGB1, PHC1, TMEM170A, EIF3F, BANP, MRRF, EEF1G, LRRC28,
TMA7, ARAF, FNBP4, RPS21, ADI1, RAC2, SIAH2, TMEM39B, MCM3, CLSTN1, ARPC2, DERA, OGG1, ASAP1, RPL5, RPL8
